SB-674042
Homo sapiens, Harmonizome dataset DeepCoverMOA Drug Mechanisms of Action

Link: https://pubchem.ncbi.nlm.nih.gov/compound/10204153
Set type: drug perturbation
Association: gene-small molecule associations by differential expression of gene following small molecule perturbation
Measurement: protein expression by mass spectrometry

High expression (99):
KICS2, CTNND2, CFAP57, AZGP1, ENO1, NOP10, WDR20, ODC1, PPP2R3A, ZFTA, GPN3, IFITM3, ASPM, RPS21, FAM193A, TMEM160, ALMS1, PEX7, PROS1, DPY19L2, FZD2, ZNF697, RGN, OGFRL1, NR1H2,
CCPG1, THAP1, ZNF513, MAGEA6, PAFAH1B2, BDP1, PALB2, OBSL1, FTL, NAPB, ELOC, PGBD1, REEP3, ZNF8, FKBP1A, BSG, CYP24A1, ZCCHC10, RAB21, CCDC170, GCSH, NIP7, MT2A, CLNS1A, TRIM8,
THAP11, RETREG2, GLT8D1, BAIAP2, TFCP2L1, CHKA, DENND2B, INPP5J, SH3BP2, SPRYD3, HNRNPA1, ZFAND6, MLPH, PFKFB1, SPATA2L, IER2, STARD7, IL17RB, IPPK, RPL37A, DPYD, ZNF184, PRELID3B, DXO, USP11,
SLC25A44, FOXJ2, CENPP, TBC1D20, ANAPC11, TIMM10B, G3BP2, LMO4, BLZF1, ZNF557, MYO15B, SLC37A1, LRRK1, SEZ6L2, USP30, OASL, FN1, B3GNT3, TNFRSF12A, TNFAIP1, BBS2, PPP1R14C, ANKRD13C, POLR2L

Low expression (99):
TTLL4, BAHCC1, KMT2B, BTBD8, TRIM29, SAXO6, DES, KSR2, CCDC15, BOK, SLC6A17, ZMAT3, TMEM41B, DCHS1, C6orf62, ZNF480, LRIG3, DNM1, SNRNP35, HACD1, ZBED2, MTPN, CCDC71, CA8, METTL25,
MIEF2, TMOD2, XRCC5, CCDC158, STING1, RPL29, PBLD, KDM4D, PPCDC, RAPGEF5, BID, TMSB10, AKR1C3, SOX13, POLR1D, KLHDC10, CACHD1, TP53, COL14A1, PRG4, NCOA1, MED8, ZFP90, KIAA1958, ADPRHL1,
GDF15, FBXO17, SERINC1, AASDH, POMP, TMEM147, TAOK2, CUL9, PRRG1, ANKRD18B, PLXNB1, NR1D2, SPEG, NDFIP1, C15orf61, ZKSCAN2, TP53I3, ATP6V0C, ZNF700, MYH16, YAF2, TMCO4, ZRSR2, AMPD1, DPY30,
FUNDC1, ERBB3, TTN, TAF1D, NAXE, SMIM19, OVCA2, C1QTNF3, HBA1, PSIP1, RPL36AL, L1RE1, ENSA, HSBP1, MAP2, SLC29A2, GMDS, ZFP62, TMEM87B, SUCO, PSMC1, SVBP, C3orf38, MARCKSL1
